Organism: Homo sapiens
Source: Enrichr library LINCS L1000 Chem Pert
Set type: genes differentially expressed after treatment with a drug or compound
Resource: https://clue.io/

Up-regulated or higher (11):
DDIT4, CITED2, DEFB1, PTGDS, PLAAT3, KLK11, IL1R2, ENPP2, F13A1, MAFB, TSC22D3

Down-regulated or lower (17):
AKR1C1 AKR1C2 AREG ASPH ASPN CD24 CD44 CXCL8 EGR1 EMP1 FOS FOSL1 IER3 KLF10 SERPINI1 TIMP3 TIPARP

Gene list: LJP006 BT20 3H-afatinib-10
